Gene list: BRD-A25067867_cogentin_HT29_6.0_h_10.0_um
Species: Homo sapiens
Database: Harmonizome dataset LINCS L1000 CMAP Signatures of Differentially Expressed Genes for Small Molecules
Set type: small molecule perturbation
Association: gene-small molecule associations by differential expression of gene following small molecule perturbation
Measurement: gene expression by L1000 assay

Increased expression (29):
- 1060P11.3
- ALB (albumin)
- CAV1 (caveolin 1)
- CD74 (CD74 molecule)
- COLEC12 (collectin subfamily member 12)
- COXFA4L2 (cytochrome c oxidase hypoxia associated subunit FA4L2)
- CXCL10 (C-X-C motif chemokine ligand 10)
- CXCL9 (C-X-C motif chemokine ligand 9)
- DEPP1 (DEPP autophagy regulator 1)
- FHOD3 (formin homology 2 domain containing 3)
- FN1 (fibronectin 1)
- GAGE3
- GATA3 (GATA binding protein 3)
- GBP1 (guanylate binding protein 1)
- GJA1 (gap junction protein alpha 1)
- GPER1 (G protein-coupled estrogen receptor 1)
- IFI16 (interferon gamma inducible protein 16)
- ITGA5 (integrin subunit alpha 5)
- LDOC1 (LDOC1 regulator of NFKB signaling)
- MAGEA12 (MAGE family member A12)
- MAGEA3 (MAGE family member A3)
- MAGEA6 (MAGE family member A6)
- MAN2A1 (mannosidase alpha class 2A member 1)
- MEF2C (myocyte enhancer factor 2C)
- SERPINA1 (serpin family A member 1)
- STC1 (stanniocalcin 1)
- TPM4 (tropomyosin 4)
- UBE3B (ubiquitin protein ligase E3B)
- XIST (X inactive specific transcript)

Decreased expression (22):
S100A7, EREG, DKK1, ANXA3, CDKN1B, TESC, KLF4, AREG, RGS2, KDELR2, CXCL8, MARCKS, SLPI, PPIF, ACOT9, NFIB, PCDH9, PEBP1, TNPO1, RB1, CXCL1, ALDH1A3
